Gene set: FRAS1
Organism: Homo sapiens
Source: Harmonizome dataset CM4AI KOLF21J CRISPRi Gene Perturbation Atlas
Set type: gene perturbation
Association: gene-gene perturbation associations by differential expression of gene A following perturbation of gene B
Measurement: gene expression by RNA-seq
Fraser extracellular matrix complex subunit 1. This gene encodes an extracellular matrix protein that appears to function in the regulation of epidermal-basement membrane adhesion and organogenesis during development. Mutations in this gene cause Fraser syndrome, a multisystem malformation that can include craniofacial, urogenital and respiratory system abnormalities. Alternative splicing results in multiple transcript variants. [provided by RefSeq, Oct 2009] (NCBI Entrez Gene Database, 80144)

Increased expression (242):
PCDHA7, SOX1, PDE6C, HTR6, CHRNG, MS4A4A, GPR55, SERPINA11, HEATR9, CD19, NANOS3, TEX13B, LY86, AGTR1, ZNF436, COX7A1, ATP13A5, OR2A25, ZNF98, ARHGDIB, NTRK2, CFHR4, SIX2, SIX6, TMPRSS11F,
FGL1, GLUD2, WNT3A, CA1, SLC6A1, ADAMTSL5, TPSD1, LCN10, KCNE2, PSCA, FABP12, KYNU, FAM216B, PTGS2, ADAD2, FLI1, GPR151, NCF1, PNMA5, IL5RA, SLC25A45, CXorf65, UCP1, LRCH3, OLIG3,
SIGLEC9, ADH1C, CPLX1, SPMIP1, DUSP29, RTL5, C1QTNF12, PIERCE2, MINAR2, PLAAT2, H3-5, GNGT2, UNC93A, LOC124901872, PNLIPRP1, ATP5MGL, CATSPERZ, DRC5, SPATA31H1, PNMA6F, FAM240A, LRRC8C-DT, C20orf204, OR52P1, H3C3,
MAJIN, DNAAF6, H2AC1, PKD2L1, MYPN, TTR, GSC, CCR7, NPFF, FAM186A, OAF, SH3TC2, TPTE, CACNA1S, MSX2, LDHAL6B, AMBP, GLIPR1L2, BLNK, UGT2B7, CSAG1, NDP, OR10C1, DYNAP, LTF,
ROPN1, HAL, ARMC12, FMR1NB, SAMD11, IRF8, MLC1, POF1B, ARR3, CRYBB3, S100Z, SERINC4, TAF7L, MAMLD1, CYS1, TBXA2R, AGXT2, DNAH12, CYP2D6, IGFBP7, POTEJ, NUTM2B, NTSR2, SMYD1, GBA3,
APOF, GP1BB, PCDHGB1, NACA2, KCNK7, MUC15, KCNN4, PGR, IDI2, IGIP, FAIM2, PLA2G2A, KCNA2, KCNA7, ALOX12B, C22orf31, PHOX2A, TMEM31, OTOP1, DLX3, SIAH3, CATIP, C20orf144, SPATA9, APOH,
ZC3H12D, ANKRD53, NT5DC4, B4GALNT2, CDH17, ITGAD, CLCA4, CIB4, TAS2R46, EPHB3, PCDHGA11, TMEM156, CCDC83, PGM5, TEX38, LEP, PMCH, ANXA8, SPNS3, GREM1, SLX1A, PARP15, FOXP3, NKPD1, SPACA1,
TRPM8, MPP4, NLRP3, TPPP, CD8B, PRAP1, STOML3, GCSAML, CACNA2D4, HES2, ICAM4, OR10G3, UAP1L1, SULT1C4, INTS6L, SYNCRIP, TBC1D10B, BCLAF1, RNF38, CLIP1, NPAP1, LYST, SLC28A2, NREP, NBN,
ATP5MC1, ADIPOR2, AVPR1B, PLK5, C6orf132, DZIP1, U2SURP, CIDEB, EOGT, ARID1B, SERPINB3, SLC9D1, USP6NL, RPUSD4, GNAO1, NCOA5, CSRNP1, ISM1, SRSF8, NRDC, KCTD7, LRRC37A, SMPDL3A, TAS2R30, SPMIP3,
KIRREL2, NKX3-1, FNTB, LRRC14, NT5C3A, COA7, LRRC4C, SYTL1, DOCK8, KLHDC3, H1-10, TMEM233, SPAG9, ZNF570, RGS12, FAM111A, TAX1BP1

Decreased expression (128):
CELF6 MMP28 MPO TSHZ1 SERTM1 BTBD19 SPINT4 SPAG4 AHSG TTC36 LRRC38 SLC28A1 TBC1D26 OXT RLN1 GJA4 NCMAP PON1 FRAS1 LYSMD1 CFAP74 C9orf43 TGFB2 EID3 SPNS2
SLC12A1 RGPD2 RASD1 PAPOLB ERFE MLIP CYP2C18 MARCHF10 MEIS1 TREH CHUK SLC38A9 ABCC11 PNLIPRP2 NIBAN3 SLA2 FAM209B FCER1G VAMP2 ANKRD39 ACAA2 SYPL2 RAPGEFL1 IQCK RABGAP1L
PLCG2 PAXBP1 CLP1 AIF1 TNFAIP8 MRPL35 SAMD14 OPRM1 SUMO1 ARHGAP45 MYBPC2 RIPOR1 SPOCD1 HBQ1 BTG1 SCAMP3 VENTX TYW5 RNFT1 LUZP1 TNKS2 HDAC9 PSME4 CFAP20 PPIL3
DAAM2 ALPK2 UBE2C KCNG3 CCDC137 RNASEL LINC02762 SPTLC3 ADAMTS16 FNDC7 PXK ZNF35 DGKG METTL23 PREB DSG2 GRIN3A ZNF511 UQCRHL GCNT7 RNPC3 ZNF322 PLK2 MAP3K14 H4C5
HAGHL PREPL UGT3A2 METTL26 PACS1 ST6GALNAC4 SLC16A14 EFEMP2 DUSP16 LOC124902694 TERB1 F13A1 KPNA7 CCN2 NRP2 C5orf22 PPP3CC AOX1 POLR2H SNUPN ENPP2 NR2E3 RBM26 RRM2 CA7
GAPDH THNSL1 UBQLN4
